Organism: Homo sapiens
Source: Enrichr library LINCS L1000 Chem Pert Consensus Sigs
Set type: genes differentially expressed after treatment with a drug or compound
Resource: https://maayanlab.cloud/sigcom-lincs/#/Download

Up-regulated or higher (247):
PLVAP HMGA1 ATP5MC2 EMP3 EAPP JPT1 NUP85 FAM3C CADM1 THBD CLGN STEAP3 CRK USP6NL ANXA5 IMPDH2 RAPGEF5 SFRP4 MUC4 MMP13 SASH1 LIF FOXD1 ADGRF5 SPINK5
CALML5 GPI MCOLN1 SUV39H1 POPDC3 MREG GRAMD2B DEFB1 PRSS12 LAMP5 ASPN RND3 GLTP CDK5R1 P2RX5 ASF1A CDC42EP4 TSPYL5 EMP1 SGMS1 S1PR1 PLK1 SFN CR2 AEBP1
IGFBP5 KYNU COMP LMNA LY6D TPBG PBX3 KLF4 IL1B MMP10 UCHL1 PI3 ATP2B1 NDC1 TAGLN HOMER1 SCEL TXN FZD6 NTRK2 CASP2 INHBB SCNN1B EIF6 CD44
CXCL13 LYPD1 EGR3 AHCY SERPINB3 CAST OLFML2B PQBP1 IL6 RGS16 ACTA2 RAC2 TCP1 ISLR CTSW MAB21L2 CTH UBA1 UBE2E3 CDKN2C TXNDC9 BID COL3A1 SLC75A1 DIO2
ERGIC3 UFC1 RNH1 SLC38A6 DLC1 LYRM2 ATP5PD LHFPL6 PGD SPRY2 PCDH9 HMOX1 TRIM2 CRIP1 OLFM1 CP COX7A1 PLAU HPGD EMP2 FABP5 IGFBP4 UBR7 AQP3 CA12
CYP26B1 LDB2 SLC30A1 CYP24A1 KMO SERPINB4 DPY19L1 CHL1 BTG1 AP2A2 NVL CSTB TBC1D8 CLDN8 COXFA4L2 TXNL1 RBM3 TIMM9 FJX1 PBK POLR2I BOP1 EPHX3 EGLN3 SHC1
PIGA SPRR2B LAMP3 PRKCD CLIC5 HNMT RAPGEF2 SERPING1 POLD4 LAPTM4B FRZB SPC25 S100A7 THAP11 PALMD NOTCH3 TP53I3 ALDH3A1 AZIN1 CBR3 GPR37 PKIA ISG15 ETV5 LPAR1
KRT6A PARP2 SPAG1 PEX6 EPHX1 SPRR3 IFIT1 SLC39A4 SERPINB5 TPPP3 EEF1D CRIP2 MRPL58 CSNK2B PSAT1 FSCN1 SPARCL1 CHAC1 AMIGO2 TNFAIP6 SLC39A8 FOSL1 FBXO3 CST6 IARS2
PLS3 NLGN4X TRIM28 CYP1B1 SDC2 GCLM SPRR1B LPL CXCL14 DNASE1L3 ADORA2B GPRC5A PDGFRL XRCC1 TSPAN13 COL11A1 CNPY3 THBS1 RGS20 KRT1 PCDH17 RAD54B MUC5B CFH S100A9
CDK6 CLCA4 CTNNAL1 EIF2S3 PLPPR4 SLC5A6 SLC7A11 CCN2 LMO2 PTDSS1 UCP2 BHLHE41 EREG PPOX IVL IDE OGFRL1 CXCL12 MARCKS S100A2 MALL IMP4

Down-regulated or lower (246):
GYG1, P2RY13, LYST, ZBTB20, IL6ST, HACD1, PDZK1IP1, IL32, OLFM4, DES, CAPN3, PIK3CD, SLC2A3, SCGB1D2, KANK1, ZNF91, DEFA4, DDX47, ALDH1A1, ITIH2, APOA2, GPC3, SPINT2, LTF, AOC3,
DNTT, CARD10, STX3, MANSC1, CEACAM8, APOB, TFF1, KIF1B, MAMLD1, TNFSF4, SERPINA1, ANPEP, LPP, MFSD12, PRR15L, TCN1, PRSS21, TGFBR3, CD200, CGA, ODAM, RBPMS, RBM38, COL9A3, RBL2,
CCND2, GATA3, RBBP8, TJP2, S100A12, XYLT1, PLCB1, SCRG1, TRAPPC3, FRY, REEP1, AFP, ITPKB, ANXA3, RASSF2, GPX1, EPCAM, ID4, KCTD14, SNX10, GRIA2, MAGEA6, SCG5, FLNB, SULT1C2,
SLC6A8, QPCT, LRP2, IL17RB, LEF1, TBX3, COL4A5, PTPRE, IQGAP2, SCGB2A2, MN1, KPNA6, CD52, TF, HMGCS1, ERBB4, PAK1, MINDY1, TNIK, SGK1, UBE3C, GFOD1, ATP6V1D, ALB, FILIP1L,
CYFIP2, ARGLU1, PRUNE2, AGT, VCAN, HOXB2, FOLR1, MACF1, PCNA, CA2, CX3CR1, DAB2, NAV2, MXI1, ADAT1, SORBS1, SFRP1, CD53, UGT2B15, DHRS2, HMG20B, PTGIS, CDK19, APOH, GOLGB1,
PIN1, ZDHHC11, CNN1, APOA1, CTSE, FHL1, HOOK2, S100PBP, PRKCA, LPIN1, RSRP1, VAMP1, CRYAB, CPE, MTMR11, PNMA2, AZGP1, MGAM, NLRP2, FAM117A, PAGE4, COLEC12, CORO1A, CES2, GBP2,
PEG3, KCNMB1, MAOB, HSPB8, SLC38A1, LYZ, ABAT, BLNK, CSAD, LGALS4, SYNM, GNAS, WFDC1, ITGA6, HSPBAP1, COBL, REG1A, SPINK2, REG3A, BTG2, PDZK1, TACSTD2, NACC2, VNN1, CALD1,
GSAP, ARG2, CLDND1, PDE8B, MLXIP, CASC3, TCEAL2, MAGEA3, CDKN1B, DDX17, ASB13, STON1, GSDMB, HHEX, CHRDL1, TMEM123, MME, SNX1, ITGB7, GATM, KCNJ16, HMGCS2, SNAP25, AAMDC, IFRD2,
CAMK2N1, CLC, PHYH, BEX1, ORM1, SOX10, SAMD4A, SVIL, CHMP4A, ATP6V0E2, ITGAM, HSPB7, GSTA1, GSTM3, GAB2, WASHC4, CDC42EP3, CCNG2, CKB, MS4A3, PHACTR2, ERBB3, PXDN, SLC2A5, MAF,
RAB29, PRKCB, PDZRN3, TNFRSF21, LAMB1, CUX1, IRS2, PCP4, RNF128, GATA6, PLEKHB1, LCN2, SNCA, RHOBTB1, WLS, AHSG, MBNL2, BMP4, DSP, CTPS1, LGALS2

Set: HA-14-1
